clonidine-3172
Homo sapiens, Harmonizome dataset CMAP Signatures of Differentially Expressed Genes for Small Molecules

Set type: small molecule perturbation
Association: gene-small molecule associations by differential expression of gene following small molecule perturbation
Measurement: gene expression by microarray

Increased expression (97):
A1CF, ACTA1, AGPS, ALOXE3, AP4E1, ARL3, ARNT, ASAP3, ASB1, B4GALT6, BCL2L1, BDKRB2, BMP2, CASP8, CBL, CCDC102B, CCDC57, CDC42EP1, CDKN1C, CELF2, CEP250, COX6A2, CPED1, CSF2, CYP4F8,
DCBLD2, DNAJC4, DYNC2H1, EBF2, ERC2-IT1, ETV1, FBXO21, FGFR1, FGFR2, FLT1, FSCN1, GNG13, GPM6A, GPR68, GRIP2, GSTA3, HAAO, HEY2, HLA-DPA1, HOXA10, IGFBP7, IGHG1, KDR, KIAA0040, LCT,
LILRB3, LPCAT4, MAST2, MCTP1, MEG3, MGAM, MOB3B, MRC2, MUC5AC, MYT1L, NECTIN1, NEDD4L, NIPAL3, NMBR, NMT1, NOS1AP, NPR1, NRAP, OBSL1, OLIG2, OR2B6, OR2F1, OSMR, PAX5, PDE4DIP,
PIK3R5, PPP2R3A, RAB6A, SATB2, SERPINA2, SLC25A42, SMARCA2, SOX30, SPTA1, TDRKH, TEP1, THBD, TRIM36, TRPM2, TTLL5, VAV2, WDR4, WIPF1, WSB1, YIPF4, ZIC3, ZNF358

Decreased expression (96):
ABCC2, ADGRG2, ADRA2C, ALG12, ARHGDIB, ARHGEF26, ARHGEF6, ASH1L, ASPHD1, B3GNT3, CDKL3, CLCF1, CNGB3, CRY2, CRYBB2P1, CST6, DMTN, DNAJC28, EFNA3, EMID1, ERO1A, FGF4, FGL1, GALNT14, GMPR,
GPATCH3, GPX1, GPX2, H1-4, HIVEP3, HMOX1, HOXC8, IPO8, KCNS1, KDM8, KIF13B, KRT83, LATS1, LDHB, LHFPL2, LHX1, LLPH, LOC729164, LYZ, MACF1, MAP1S, MAST3, MEIS2, MFSD12, MICOS10P1,
MMP15, MPO, MSI1, MUC3A, NFKBIB, NNAT, NRSN2, NUDT18, PCBP4, PIK3R2, PIP4K2B, PLCB3, PLCXD1, PLEKHF1, PRRG4, PRSS22, PTPRCAP, RAD54L2, RASL11B, RELN, RNF123, SCAMP5, SCGB2A2, SLC20A2, SLC44A1,
SLC68A1, SND1-IT1, SRD5A3, SRGN, STAG3, STK16, STN1, TAF13, TESC, TET3, TIGD6, TMEM120B, TOM1, TRMT9B, TUBA3C, UPK3B, USP27X, ZNF227, ZNF324, ZNF365, ZNF696
